Organism: Homo sapiens
Source: CM4AI KOLF21J CRISPRi Gene Perturbation Atlas, Harmonizome

Up-regulated genes (290):
TUBGCP4, CCNG1, CCL3L3, ANXA2R, ANKRD33, DHRS4L2, TEX55, GTSF1, BTC, CAPN9, CASP3, DHX16, SLC25A41, AKR1C8, NUDT1, DRP2, SERTM2, SLCO2B1, MGAT4D, ASTL, ACSBG2, PRR29, VSIR, SMR3B, CHRM4,
CCR4, POSTN, MS4A15, CSNK2A2IP, ARL13A, CD300LF, NYX, SDR16C5, FANCB, GFI1, TBXA2R, CH25H, ITPKA, TBX20, TXLNB, RAMP3, SH2D6, SLC6A1, PPP1R3C, ESPN, FAM167B, SLC5A8, PTH, THEMIS, GPLD1,
LHFPL6, ARHGAP15, C8orf90, CGN, GDA, LDHC, PTH2, LRRC71, KLRF2, SOD3, IL37, RIOK2, GPR75, WNK4, AJM1, C3orf80, TAMALIN, SLC26A1, DEPP1, DQX1, MINDY4B, RXFP1, CACNG2, KLF17, WNT5A,
CNTROB, SPINK1, IRAG2, AKR1A1, MRPL51, MEIG1, MS4A13, PTPRH, CYP3A43, PRB1, MTMR11, TPTE, CFB, AMPD1, ZCCHC12, SLC3A1, CHRNA6, S100B, CHI3L2, S100A14, SLC52A2, LRRC73, FLACC1, CES4A, NRSN1,
ADRB3, UPK3B, INIP, TTC9B, CLEC4D, IFI27L2, OCM, PSMG2, GYPB, MAGEA4, RPUSD1, SP100, ETFBKMT, SFXN1, H2BW1, NANOS2, PCDHGA2, TLK2, GPRC5D, GPX5, FADS6, TMEM212, IL6, SLC37A3, KRT12,
TRPM8, PCYT1A, CLEC4G, OR1C1, BTK, UGT1A8, CTAGE9, RAD21L1, IFNE, GPR150, ART1, MCIDAS, APBB1IP, TSPAN19, EGR3, KRTAP13-4, IRF4, RTBDN, ADH1A, IFRD2, TBX22, CCDC171, B3GNT3, NPPC, VMO1,
LRRC63, TSSK1B, TAS2R3, CELA2A, WDR46, SLC25A20, BHLHE40, ALG10B, SEPTIN14, KRT17, IL9R, NAPSA, H2BC12L, SULT1A4, CRH, RBM46, OLAH, RFFL, HJV, GARIN6, H3C3, CFAP54, PLN, PTP4A1, MTTP,
F5, ABRAXAS1, GPRC5A, CD34, REN, SFXN3, PRAP1, LEP, TM4SF20, NHLRC4, CEACAM8, PSMD4, ASIC3, ENKUR, TMC3, STX1A, RASSF6, GNS, C5AR1, ABHD6, SBSN, SARM1, SMPD1, SYCP2, DPP3,
SNAPC4, CNTN5, PCDHGB4, UTP18, B4GALNT1, MBD1, TPTE2, CA6, S100A1, MZB1, RPS18, SNX32, FAM9B, PLA2G2C, CHRNG, SHE, SRARP, GCAT, GLIPR1L2, ATOH7, CDRT15L2, HLX, EPHX4, CTAGE15, HTR3B,
SLC26A9, GDF6, ZNF324B, CSMD3, CNTNAP4, ZNF391, KCNE1, CD300A, ITK, DBNL, ACKR5, PPP1R12A, SNRPD2, HCK, SSTR1, SQOR, NBPF9, SPDEF, SMIM31, C22orf42, MRPL13, GJA4, TDRD6, PLAAT2, ZMYND12,
GOLGA8T, SMIM5, SYT15, PRG2, TMEM52B, TMEM109, WFDC11, GCM2, HIC1, AQP6, SYPL1, UNC93B1, HRG, FKBP9, PIRT, HES4, C5AR2, PIWIL3, ENPP6, TUBG2, COX7B2, ATPAF2, MAB21L3, CHRDL2, SEL1L2,
PLEKHG7, HAPLN2, ARX, LYRM1, MMP23B, FAM3A, DPH6, TNFSF10, USP6, TEX29, SLC28A1, G6PD, NR1I3, SCRT2, LRRD1

Silenced gene: LIMA1
